Gene list: GSE140322 3 V 2 IMATINIB HUMAN
Species: Homo sapiens
Database: Enrichr library RummaGEO DrugPerturbations 2025
Study: GSE140322
Set type: genes differentially expressed after treatment with a drug or compound
Resource: https://rummageo.com/

Up-regulated or higher (556):
A2ML1 ABCA5 ABCA7 ABCB10 ABCB6 ABCD1 ABCG2 ABI3 ABO ABTB1 ACAP3 ACKR1 ACSL6 ACSM1 ACSS1 ACVR1C ADAM8 ADAMTSL4 ADD1 ADD2 ADGRD1 AGRN AHRR AHSP AIDA
AK1 AKAP3 AKAP7 ALAD ALAS2 ALDH5A1 ALPP ANAPC2 ANK1 ANKH ANKRD36C ANKRD9 ANXA4 APOBEC3F APOL3 APPL2 ARHGAP15 ARHGAP23 ARHGAP28 ARHGAP45 ARID3A ARRDC2 ARRDC4 ART4 ARVCF
AS3MT ASF1A ASIC4 ASTN1 ATM ATP13A3 ATP1B2 ATP6V0A1 ATXN1 AXDND1 BCAM BEST3 BIRC3 BLVRB BPGM BRCA2 BTRC C10orf71 C11orf21 C12orf56 C14orf39 C14orf93 C21orf58 C5 CA1
CABLES2 CACNA1F CCDC22 CCDC27 CCDC34 CCDC88B CD83 CDCA7L CEP192 CERS4 CHST2 CLDN5 CLEC2D CLIC3 CLTCL1 CLTRN CNGB3 CNTNAP1 COL18A1 COL23A1 COL25A1 COL6A1 CPQ CR1 CR1L
CRACD CRMP1 CRTAC1 CRTC1 CRYL1 CSPG5 CTDSPL CTSF CUL9 CYP3A5 DAAM1 DCAF12 DCAF4L2 DCDC1 DDI2 DDX53 DDX60L DEGS2 DENND4A DGCR6L DHDDS DHFR DHRS13 DIP2A DLC1
DMTN DMXL1 DNAJC15 DNAJC9 DNM1 DPEP2 DPYD DSPP DTX3L DUSP21 DUXB DYRK3 DZIP3 E2F8 EFCAB13 EGFL8 EIF4EBP2 ELAPOR1 EML5 EMP2 EPB42 EPM2AIP1 EPOR ERC2 ERI2
ERMAP ESPN EVC EVC2 EXOC3L4 EYS FAHD1 FAM111A FAM20C FAM227B FANCA FANCD2 FAXDC2 FCGRT FCHO2 FECH FGFR3 FHDC1 FKBPL FLOT2 FMO4 FN3K FN3KRP FOXN3 FOXO1
FOXRED2 FRAT1 FRYL FSIP2 FSTL4 FZD7 GAA GAB3 GABPB2 GALNT5 GALNT6 GATA5 GBGT1 GCLC GDPD5 GIMAP2 GLB1 GLIPR2 GLMP GNAL GP1BB GPLD1 GPNMB GPR146 GPR155
GSDMD GSTM2 GUK1 GYPB GYPE H2BC4 H3-3B HAUS4 HBA1 HBA2 HBG1 HBG2 HBQ1 HBZ HCN3 HEMGN HEXD HGSNAT HMBS HOMEZ HOXC5 HPS1 HSF4 HTR2C HTRA2
IBA57 ICA1 ICAM4 IFIT1 IFIT3 IFNAR1 IKZF1 IL40 INHA INPP4A INSR INTS3 INTS6L IQCE IQGAP2 IQSEC1 ITGB4 KANK2 KCNN4 KEL KIAA0513 KIF19 KIR3DL3 KLF10 KLF3
KLHL22 KLHL32 KNTC1 KRT13 KYNU LAMA4 LAMA5 LGMN LGR4 LINGO1 LMF1 LMO2 LMO7 LMOD1 LNX1 LOXL4 LPA LRIG1 LRP5 LRRC56 LRRC63 LTBP1 LTBP3 LTK LYSMD4
MAGEA9B MAP3K15 MAPK14 MARCHF2 MARCHF9 MELTF MFSD2B MGAT4A MGST3 MICALL2 MIMS2 MINDY4 MISP3 MKI67 MOB1B MOGAT3 MPP7 MPPE1 MRC2 MRGPRG MTERF2 MXD3 MXD4 MXRA8 MYBL2
MYL4 MYO15B MYO18A MYO18B MYO1E MYO5B NAGK NFIX NHLRC4 NIN NINJ2 NLRC5 NNT NOL3 NOTCH4 NOXA1 NPDC1 NPL NPRL3 NR3C2 NRBP2 NT5DC4 NXPH3 OAS3 OAT
OBSCN OBSL1 OGG1 OPTN OR10Z1 OR2B6 OR51B4 OSBP2 OSBPL5 PABIR3 PACS2 PACSIN1 PAGE5 PALM PANX2 PAQR9 PARP10 PBX2 PCMTD2 PDK2 PELI3 PGM2L1 PHOSPHO1 PHYH PHYHD1
PIEZO1 PIGQ PIGU PIGZ PIK3R2 PKDCC PKDREJ PKLR PKMYT1 PLAG1 PLAGL2 PLEKHA7 PLEKHG6 PM20D2 PMEPA1 PODXL POLK POLL POU3F2 POU6F2 PPARA PPOX PPP1R3E PPT2 PRDM9
PRDX2 PRKN PRPS1L1 PRR5 PRX PSG5 PXYLP1 RAB9B RAG1 RASGEF1C RASL11B RBM43 RBMS1 RBP5 RESF1 RFESD RGCC RGS12 RGS17 RHCE RHD RIMS3 RIPOR3 RLN3 RMDN2
RNF123 RNF138 RNF215 RXRA SAMD9 SANBR SCAPER SCARF1 SCNN1D SDSL SELENBP1 SELENOP SEPTIN5 SERINC2 SESN3 SESTD1 SH3BGRL SH3GLB2 SHC2 SIPA1 SLC12A7 SLC22A4 SLC22A5 SLC25A37 SLC25A39
SLC25A45 SLC29A1 SLC30A10 SLC30A4 SLC34A3 SLC36A1 SLC39A8 SLC45A3 SLC4A1 SLC52A3 SLCO1A2 SLFN13 SLFN14 SLTM SMIM1 SMIM5 SNAI3 SNCB SNX22 SORD SPATA9 SPECC1 SPIRE2 SPTA1 SPTB
SPTLC2 ST3GAL2 ST8SIA1 ST8SIA6 STEAP3 STK10 STK17A STMN3 STOML1 STOX1 STRA6 STRADB SYCP2 TANGO2 TAPBP TBC1D13 TBC1D24 TENM1 TESC TEX11 TFRC THG1L TINAGL1 TLN2 TMC6
TMC8 TMCC3 TMEM131L TMEM14C TMEM185A TMEM191C TMOD1 TMPRSS11F TMT1A TNFRSF14 TNFSF10 TNK2 TNS1 TNS3 TP73 TPGS1 TPGS2 TPRA1 TRIM2 TRIM21 TRIM52 TRIM58 TRPM1 TSC22D1 TSGA10
TSPAN17 TSPAN32 TSTD1 TUBB TXNIP UBTF UROS VENTX VILL VWDE WDFY3 WDR31 WDR81 WNK1 WNK4 WWC2 XNDC1N YPEL1 YPEL3 ZER1 ZFPM1 ZIK1 ZMYM3 ZNF224 ZNF226
ZNF229 ZNF234 ZNF251 ZNF268 ZNF345 ZNF347 ZNF350 ZNF417 ZNF426 ZNF431 ZNF461 ZNF474 ZNF493 ZNF510 ZNF527 ZNF528 ZNF530 ZNF534 ZNF555 ZNF594 ZNF665 ZNF671 ZNF681 ZNF69 ZNF696
ZNF713 ZNF776 ZNF83 ZNF850 ZNF878 ZNFX1

Down-regulated or lower (870):
SNCG, MYL6B, S100A13, TMSB4X, PTHLH, DNAJB11, NOLC1, RCHY1, RIPK2, ACLY, BLMH, PSMD13, SLC39A11, PAK1IP1, FHIT, SH3BGRL3, FMNL1, PXDN, STAT5A, FCHO1, GAB2, GFPT1, ECM1, FNDC3A, MAP3K7,
IARS1, ARPC1B, ITGA5, COL1A2, NFKBIA, TGIF1, RIOX2, ANTXR2, GBE1, CFH, DPH5, SDC3, LYN, USP20, MRPS15, SDF4, SLC39A7, SEC14L3, TIMP1, DNAJC18, STING1, IER3, PCYT2, SCG3, MLLT11,
RDH11, FXR2, COL15A1, RAP2B, UQCRH, RAB4B, OTUD6B, ALDH6A1, FAM135A, KLF15, AHCYL1, CEP55, ARG2, HAPSTR1, PSME3, EXO5, IQSEC2, HSPA9, MBNL2, DPH2, COLGALT2, ACSS2, CBL, LYPLA1, GLUL,
CMTM6, FABP5, PHGDH, TNPO1, RIDA, SLC7A5, ZNF738, CISH, NDUFAF2, SH3GL3, PTPN1, TMEM248, VDAC2, MGAT5, CHAC1, EPHX2, C3AR1, CLCC1, IL21R, PIGT, VMA22, HOXB2, IL16, TRIB3, SULT1A1,
HDGFL1, GRPEL2, ARHGDIB, RAP1A, NTRK1, AP1AR, BCAT1, ATP5MK, FOXJ3, ST8SIA4, ATAD3B, RSU1, UNC13D, CD96, DLAT, SMIM3, LRCH2, HSPA6, TM6SF1, NMU, TMED10, MRPL16, EXTL2, ACE, PSMA5,
CD53, ARHGAP18, CCDC74A, FKBP2, NFATC4, CBFB, USP35, CALU, IL6, MANF, ETV5, SARAF, FGF5, ENTHD1, FAM241A, MPV17L2, GOLT1A, DOCK11, GCLM, ETFDH, LTV1, PIBF1, LAPTM4B, APOL1, LIMA1,
IDH3A, TRIM44, APOL4, AKR1B1, CASS4, RASA3, SLC6A6, PRTG, NDUFS5, B3GNT2, IMPA1, GHITM, PBK, PDP2, PLCL1, KSR1, EIF4G3, PTP4A2, HHEX, S100P, NUDC, SARS1, AMFR, GMFG, HYOU1,
SLC7A1, ADAMTS14, XPOT, IGSF8, CCPG1, TUBE1, TMED7, FYCO1, MFSD6, TMSB10, DPAGT1, MBTPS1, FLNA, YBX3, PLOD1, DNTTIP2, MAGEA1, STOM, UAP1, PLTP, PALMD, GALE, ISOC2, H2AC1, SLC39A3,
TMEM158, IFITM2, POLR3B, SLC7A6, ACADVL, ERI3, RAI14, SLC2A14, GADD45A, SLC4A7, POLR3G, YIF1B, HS3ST3B1, NUCB1, S100A11, ATP2A3, ACAD11, FKBP4, GFUS, SPRR2D, KIF21B, MED12, PDIA5, PSMD14, BPNT2,
ARL15, VSIG2, CD80, KRTCAP2, NBPF6, CARD11, ATP5PB, SNAP23, TSPYL2, WDR3, INHBE, PRSS2, PNO1, SCARB1, PRDX1, TNFAIP3, PROC, POGK, DDIT4, ERO1A, RAB27A, SMYD3, CYP51A1, SRC, ARAP3,
POMP, PAEP, TPM4, COBLL1, FNDC3B, CCDC47, PMAIP1, NME7, SRMS, PDCD11, HEATR1, CTR9, VMP1, RTN4, POPDC3, SEC61B, MSN, TDRKH, TLNRD1, FCGR2A, HMGN4, CCDC169-SOHLH2, NR5A2, ADAM9, TMCC2,
CAVIN2, STXBP5, IL20RB, PIK3CG, MTHFD2, SDF2L1, SLC25A33, QPCTL, VSIG4, DACH1, ALAS1, TMEM209, EGLN3, PDIA4, EXOSC5, PDIA6, SLC25A32, CPT1C, PSAT1, TESK2, DDX5, GSKIP, GTSF1, GTF2E2, CXCL2,
COTL1, GK, EXOC6, GPR183, ILF2, KLHDC7B, HECW2, TMED5, CLDN12, POLR3D, MAK16, SAMSN1, CAB39, TXNDC17, MIIP, UBA6, AMIGO2, WDR47, SMURF1, FDFT1, TWF2, MICALL1, TAF13, ALDH1A1, RUVBL2,
CRYZ, LGALS1, CAB39L, MEX3C, DNAJA3, HRC, AK2, FBXO41, EIF3I, PIMREG, KRT10, IKZF4, VEPH1, CD69, GPR68, DIAPH1, OXCT1, CXCL3, GART, TXNDC12, SMIM30, TGFBR3, PRR16, CHD4, VIM,
RPE, ABI2, FGF13, NFIL3, SEC23A, LOC102724023, TSPYL6, CLCN6, RPS6KA3, CFAP97, KIF2A, ARID5B, CEP70, INTS9, WNT5B, ADAM17, ARHGEF6, GPT2, DUSP12, GPAT3, EBNA1BP2, ACRBP, GDAP2, ENPP3, ATP6V0A2,
HSD3B7, MARS1, BUD23, CA13, GRID1, VPS37A, ETS2, HSD17B7, EEA1, SRPRA, SLC39A9, IL33R, DDOST, PRKCB, HSPG2, ZBTB11, TMED2, ATIC, STT3B, RYBP, TPMT, NOMO2, MCL1, PIM2, SCN9A,
SF3A3, ARHGAP6, WDR77, CMPK1, PNPLA1, ZMAT3, COX7A2, FAM89A, NIBAN2, ORC5, FYB1, FDX1, CD52, BTBD3, EVA1B, AMPD2, RETSAT, SLC38A1, FN1, RSL24D1, AKNA, ANXA1, SERPINB9, EIF2B3, SPTAN1,
HSP90B1, SH3BGRL, ST3GAL4, LY6E, FCGR2C, RAB8B, CSNK1E, ESR2, PHTF2, HMGCR, KRT8, MTOR, MAFF, CD3D, NUDCD1, CCND2, ALG3, KATNB1, COCH, VAPA, PHLDA1, LMAN1, OSBPL3, DCHS2, RHBDD2,
UNC5B, LRRC8B, USP5, CMIP, DCUN1D3, PITRM1, TSC22D2, SPRED1, IL9R, IDH1, TNFRSF10B, LYPLA2, ABCF2, KRTAP11-1, IRF2BP2, EPB41L2, C4orf46, TSLP, LEPROTL1, CTSH, KCNH8, NEU3, MBOAT7, PIWIL4, RRBP1,
TTC7B, MAGEA4, ZMPSTE24, CD33, PRELID3B, MCFD2, NQO2, DUSP10, CYB561, COMT, HAX1, SLC35F2, LZIC, SELENOI, TNIK, PARK7, TMEM50A, DOCK2, NARS2, SOAT2, SEC24D, LDHD, LRRC4B, LRRC8C, ESYT1,
ITPR1, SERPINB1, SPARC, NAMPT, GRK3, PIGK, SRGN, IL2RG, MARCKS, SEPTIN11, LDHB, B4GALT1, PCED1B, MYCBP, CNKSR3, HERPUD1, GMPPA, LOC102724560, NME1, CREM, ATP1A4, MS4A4A, TMEM116, PELI1, ALDH4A1,
FAH, ERO1B, GPSM3, MAN1A1, CRELD2, MRPS22, MYB, CEP85, KLHDC10, REXO2, ACVR1B, MLEC, SLC20A1, ALG8, PPP1R9B, SLC25A15, SSX3, HIBCH, OGFOD1, AGL, CA12, P2RX1, NAV1, CMSS1, UBE2F,
ITGAM, FKBP7, STEAP1B, LEPROT, ERI1, SGPL1, SH3BP2, KIFC3, MTF2, PAQR3, KIF21A, FAM3C, PLEKHB2, DUSP5, TRAM1, CTSC, GIPC3, SDHB, SOSTDC1, CAPZA1, MDH2, RAP1B, NQO1, TYW3, TMEM231,
LAPTM5, C2CD2L, PPM1H, TFPI, TPP2, MSTO1, RBMXL1, PDIA3, GNG5, BCL2L1, ATP2A2, PHACTR2, SPCS3, ACTR6, MTHFD1L, PACC1, INTS10, PCSK9, DBT, WDR36, SMAP2, RSBN1, GMFB, XPO5, AMN1,
ARL6, IL18RAP, ABCF2-H2BK1, MFGE8, DIRAS3, GNG12, BZW2, XIRP1, RPL39L, ARL4A, SORBS1, FLNB, MAD2L2, ODF2, BUD31, DIPK1A, CAMSAP2, CTBS, DNAJC1, H1-3, PUM3, TDO2, RHOH, PDE2A, DTD1,
CEBPG, HS3ST3A1, ITGB1, HSPA5, PLAU, TMEM147, B3GALNT1, SCOC, AKIRIN1, ECE1, SLC39A14, ALDH1A2, LRRC8D, TBPL1, PROCR, PYROXD1, AKR1C1, PTGDR2, RCSD1, ETV4, ZNHIT1, MUC19, PSMB2, SLC30A7, ARMC10,
ABCB1, FAM216A, CSRNP1, PSMB3, SSBP2, PPDPFL, NT5DC3, DNAJC12, LMBR1L, TWIST1, PLEKHA8, NARS1, TCEANC2, RNF24, LRP8, SERINC3, CAP1, DNAJC10, AP1S1, LRP12, ESRRB, HJV, AAK1, NBPF8, ARF3,
KLF6, NR2F2, SHMT2, MRAP2, KRT18, PPIB, LLGL1, LAMB3, LHFPL2, SKIC8, ERLEC1, PLK3, KDM4A, HSPA13, PORCN, PER1, AIG1, FAM13A, HIGD1A, BRSK1, ICAM5, PVR, SETD3, ACTN4, SPRY4,
ZBTB17, MCCC2, EPHB6, AK6, DAPK1, AKAP11, ATP5MC3, YARS1, GSTM3, KAZN, STARD4, CYCS, TMED9, PPT1, SERPINH1, SLC2A3, PTPRC, CPEB4, GABRG1, LONRF3, SDHAF3, STC2, PER3, IFRD1, FNBP1,
CPNE8, MICOS10, TP53BP1, UTP11, RABGGTB, MPZ, ACSL4, PLP2, DDX56, TMX2, ST6GAL1, RUVBL1, SZRD1, WARS1, NFKB2, RAB11FIP1, SORT1, DNMT3B, P3H1, SESN2, LRIG3, NECAB1, JAK1, TUFM, IFT57,
PABPC1L, FRRS1, GARS1, RDH10, EMC1, HDAC7, ZNF724, RCC2, STON2, DFFA, CACYBP, CFAP73, OPLAH, ANKLE1, GATA2, ZNF730, HMGCS1, FCGR2B, SCART1, SERBP1, SLC38A2, R3HDM4, PDCD10, SINHCAF, HPCAL1,
CNST, ETV1, ASNS, HES6, HMBOX1, MYL12A, YES1, WSCD2, CLIP2, NOMO1, GYG2, MYL12B, ENTPD7, YRDC, NDUFAF4, TRIQK, PSMA6, BST2, SSR2, SCAND3, CIB1, C8orf88, PLBD1, XBP1, TSEN15,
ASL, CPZ, HLA-E, PTGER3, PEA15, IL23A, CD36, ZNF91, VGF, IGF1, TRIM6-TRIM34, PPP1R35, NCOA3, NOC3L, ADAMTS3, GLS2, CRCP, HRNR, TRPV2, CMAS, ZNG1E, MPC1, EIF4EBP1, ADGRV1, CCNY,
NDUFC2, MEIOSIN, ZNHIT6, KIF3A, PIP5K1A, PPP1R26, LITAF, ZNF728, RNF130, SOCS2, ASCC1, TMED3, ICAM1, TRPA1, EDEM1, PROS1, COL6A5, FBXL13, ASPH, DHRS9, HEY1, CFAP161, LRRC40, IL10RA, SPTBN1,
ZNF697, UBALD2, RAN, PDE4DIP, PKM, YWHAG, ADTRP, AREG, GPN3, IFITM1, MAP1B, SEL1L, SLC16A1, ULBP2, MYC, KYAT3, NAPG, DCAF13, KLHL6, TMEM273
